Organism: Homo sapiens
Source: Harmonizome dataset LINCS L1000 CMAP Chemical Perturbation Consensus Signatures
Set type: small molecule perturbation
Association: gene-small molecule associations by differential expression of gene following small molecule perturbation
Measurement: gene expression by L1000 assay

Increased expression (269):
CENPF ERBB3 GRAP2 TPX2 CEP250 DENND1C IK DNAH6 HTATSF1 PAQR6 DNAI1 CKAP5 NTS PLCB4 TPPP3 FNBP4 CD81 GOLGA2P5 CD3D DOCK9 HSP90B2P TNFSF10 PLA1A MGP TUBB1
ITGB5 MUC5B PZP TEKT2 ZNF451 PPIG IFT88 SEC62 PCDH17 PPME1 STK25 MYO6 JAM3 ASF1B OR2S2 CCR1 PASK CLEC4M CD46 SLC10A1 TMEM140 IFIT3 RUNX3 PCDHA3 CENPE
CDC25B MGLL CFI KMT2A ANKZF1 GIMAP5 PGRMC1 CLEC1B SPARC USP14 FNBP1 EPB41L2 PLXND1 ELOVL5 TROAP UCP2 DNAH9 SYT2 ICOSLG TPR SQSTM1 ZFC3H1 KAZN EIF4G1 KATNIP
ANKMY1 SDS MPL IGFBP5 SNED1 GBA3 APPBP2 ZAP70 PGLYRP4 BRD2 RANBP2 SPP2 DNAI2 CYP2D7 IFITM1 KCNC3 RPGR PUM1 ZFHX3 UBXN4 ITGB3 NAGA PLCG1 CNOT6 SLC5A5
CHODL PPT2 SDHAP1 SASH1 SDC3 TCF7 EPHB3 DCSTAMP WNK1 GALNT2 CFAP74 POMT1 SMC3 NSUN5P1 ZDHHC11 DDR2 SUPT20H SYF2 TMEM176A MICAL3 GIMAP4 LIMS3 PSG4 HIP1 LAMP3
CTSL VCP OSBPL9 NR2F2 TEX28 RNF39 DNAH2 MAGED2 SASH3 CELSR1 MYCBP2 CD3E SEMA3A CD247 MATN1 STX3 TP53BP2 TBC1D31 LINC00574 KIAA0040 TRIM26 BUB1 CXCR6 BLMH PSG7
CP MYL4 CCDC28A LIMS1 INO80D DRC4 REN TGM2 SLC6A12 ANKHD1 ESRRA ASPM SKAP1 TPD52 API5 NOD1 SIT1 LHFPL6 SPAG8 RANBP10 MAP4K1 FMR1 ZNF672 TBXT LRRFIP1
NEK2 HMGB1 PIK3C2B ADAM20 BMX AMBRA1 KHDC4 BAZ1A SDHA MED13 COL15A1 MXD3 ITGA9 LMTK2 ACO2 DHX8 USP9X EGFR CLOCK APOL1 KAT6A NINL ZMYND10 DST SLCO2B1
TSNAXIP1 RAD23A ASAP1 PLAAT3 MED1 MS4A1 BMS1 EPS8 TSPAN12 RENBP CPM EFHD1 C6 DNAH3 CEP57 CCT8 TXNRD1 ALDOA IQSEC1 UBL3 ISYNA1 SOX2 EOLA2-DT SEC14L1 PCSK6
OCA2 PTPN3 CHERP CHD4 PROS1 HSPB3 SCD USP20 AKAP9 PIK3R3 PRAMEF11 SPRY4 RAD54L2 KDSR PRKD2 PCNT PTGIR TUBB2A HELZ H6PD NFE2L3 COLEC11 PLAG1 LRTM1 TIAM1
IL19 PRAF2 LUZP4 SLC26A6 BRD4 PTPN1 FUZ DIPK2B TCERG1 AQP5 COBL TTC3 GPSM2 F2R DOC2B PLEKHO2 PRODH KIF11 SDCBP

Decreased expression (442):
PJA1, GKN1, GRWD1, CLDN8, INTS3, SLC30A10, TSPAN2, UTS2, MCF2L2, PKDREJ, LIPF, SOCS5, ZNF236, SUV39H2, DHFRP3, OMD, THNSL1, JUN, C3orf52, CDH9, CDY1, DCAF17, PSPH, ATRAID, GPR85,
TIPIN, CCDC121, RAD52, INSL5, PREB, ADAM3A, RBL1, ZNF518A, FAM204A, CELA2A, TIMM8A, SNX16, CCT4, IL26, ZNF410, SEC22A, FGF12, NPY2R, SOX15, B3GALT1, GAN, STEEP1, MED27, ZNF639, VSIG10,
RPL23AP7, PNLIPRP2, ZBTB3, TMA16, SYTL2, AP4S1, GPN1, ARL14, MRPL52, MBNL3, CENPQ, THAP9, ZNF107, ABCA11P, PLEKHA2, ANKRD7, RAD51B, WDR25, CA4, SLC15A2, EMC8, VPS50, WDR76, MORC1, DPM3,
FCF1, ZNF493, CPA1, MAP4K3, NDUFAF5, BCAP29, PCDH8, MSH4, CUX2, DTWD1, TAF1A, MTAP, USP46, GUF1, PPP3CA, MRPL20, MED7, DCK, TAF1B, ITPKA, KRT10, SLC12A1, DHRS7B, PNLIP, RFC5,
FERRY3, NIN, ZNF804A, HESX1, EIF4E, THPO, LYPD3, CYP20A1, PPP4R3B, ZCCHC4, OR2B2, NXPE3, KPNA5, PMCHL1, FLAD1, RPS27A, KRT37, EXOG, KNL1, PPP3CC, ZNF362, SUPT7L, MAGOHB, ATP2C1, MRPL46,
ANKRD1, MAGEB3, ERCC8, CCDC144A, TRMT44, PGGT1B, ZNF484, GCG, UTF1, E2F6, EGFL7, CYSLTR1, HS3ST3B1, CHMP6, KLF3-AS1, ATP8B3, RRP15, CGRRF1, PHF14, PRSS1, ANAPC13, ATP4A, FAM135A, CRIP1, ZNF189,
ANAPC10, HTR7, CST3, CBLL1, DGKI, STYK1, RAN, ZSCAN12, CBLIF, UNG, SRF, ACTR8, SATB2, C10orf88, PPY, AP4E1, OR2F2, DSN1, DSG1, GPR176, GOLT1B, RPS13, FZD7, ZNF157, GNA12,
BEND5, SEPHS1, GPS1, CCL27, EIF5A2, ZFX, GFER, TRAPPC13, HEATR3, ZBTB6, HRH4, CELA2B, IFNA2, TEX11, MLX, LINS1, WDHD1, MAK16, SLC9A2, CHML, FBXO4, UCN, LRAT, KIN, VEGFC,
TSPAN4, MUC6, IMPG1, C12orf43, ZKSCAN7, TMC7, PSMC3IP, NLRP3, ERO1B, FAM13C, GPALPP1, ASMT, PI15, NRAS, CLCA3P, AP3S2, DECR1, PLA2G1B, AIPL1, TRMT9B, AP5S1, CSN1S1, SLC25A17, SLC39A14, HERC4,
AFP, LDAH, TMEM208, MMP28, POU1F1, PNPLA4, PURG, PROC, OR1F2P, TMEM177, ZNF234, LRRC2, AGBL3, SRRD, HSPBAP1, HAUS6, PRELID3A, QTRT2, TDRD1, SMIM2, CRACDL, RPL30, SPRYD7, SLC26A4, MAP2K5,
AIMP2, SLC25A12, METTL2B, CYP7A1, TCEAL2, MRPL36, RBM12B, MMP13, EOGT, NDUFB4, SYCP1, CDC40, KATNBL1, COMMD4, YIPF4, RAG2, SYCE1L, KCNB2, ANKRD36BP2, PPP1R2C, LRRC17, NACA2, KCNV1, AACS, PDP1,
ZFP37, RAG1, MRGBP, CERS6, TMEM38B, CNKSR2, CYLC2, UNC50, MRPS11, RAVER2, NAA50, CD177, CCNE2, NCR1, TMEM184C, ATP8B4, LIAS, MATN3, PPP1R3A, HEXA-AS1, NAGPA, CDH18, ADGRA3, CRYBA2, FAS,
NEDD8, SLC35F5, RETN, ARPC5, UBE2K, RABGAP1L, TAF13, CC2D2B, MTMR7, ZNF197, NEK4, EIF2B1, ZNF287, HIKESHI, CRIP2, CCK, SIDT1, HUS1, TWF2, GATB, FAM186A, MGAT4C, FSCN2, POLR3G, HPS4,
RERGL, SMC5, SETMAR, ENTREP2, GRTP1, INKA2, CCDC82, METTL1, GLRA3, TRIM36, SNX29P2, IL17A, GLRX2, CTRB2, HCRTR2, C17orf75, PDSS2, PDE6C, NME8, MIS12, ZNF280D, C9orf40, PRSS3, MTG1, RAB27B,
MAGEB1, SLC28A2, MROH9, GCM2, HAX1, PRKACB, ZSCAN5A, DMRT1, ANXA10, AQP8, CUZD1, CADM1, ZNF623, LILRA2, EGR2, TMEM254, OR7E24, IGFLR1, ZNF675, LINC00472, RPS3A, STAG3L4, H1-0, NGRN, PCDHA9,
NR5A2, PBOV1, BMP2, GUCY2D, KRT35, RAB40A, FAM149B1, LRRTM4, STOML1, ZNF780B, PDIA2, FKBP14, STRN3, PTH2R, TSKS, STON1, KRTAP1-1, MRPS18C, MAGIX, UPK3A, GNRHR, ZNF132, PYY, NDUFC1, RFX7,
OR2J3, METTL16, WTAP, GATA6, RRP12, HBS1L, RABEPK, CLEC4A, TLL1, ADO, ADAM2, COPS3, PAX4, CDC7, PARG, CSTA, CILK1, ZNF492, ASPSCR1, TPH1, KCNV2, MYO7B, DLGAP2, S100G, RARS2,
HMG20A, SPINT3, CCNT2, GIN1, MS4A12, SPATA31F2P, TMEM33, BBS10, WASHC3, METTL22, AAGAB, AIRIM, ELP5, FOXJ2, MICAL2, GEMIN6, PRKAA2

Gene list: BRD-K78816149
